# GSE146982 7 V 5 METFORMIN HUMAN

Organism: Homo sapiens
Source: Enrichr library RummaGEO DrugPerturbations 2025
Set type: genes differentially expressed after treatment with a drug or compound
Resource: https://rummageo.com/

Up-regulated or higher (705):
AAR2, ABCF1, ACOT11, ACOX3, ACTL6A, ACTR1A, ACTR3, ACTR8, ADD1, ADORA1, ADSL, AGFG1, AGPAT3, AHSA1, AK4, AKT1, ALG1, ALG14, ALG5, ALG8, ALYREF, ANKMY2, ANKRD54, ANO10, ANP32E,
AP1B1, AP2A2, APCDD1L, APEX2, ARFGAP2, ARHGAP17, ARHGEF40, ARMC1, ARMC7, ARPC4-TTLL3, ARPC5L, ARRB1, ASPNAT, ATMIN, ATP5PB, ATP6V0D1, ATP6V0E2, ATXN7L3, B3GLCT, BAHD1, BCAR1, BCR, BECN1, BEND7, BORCS8,
BRINP1, BTBD1, BZW1, C12orf43, C1orf116, C6orf89, C9orf78, CA13, CABLES1, CABLES2, CACHD1, CACTIN, CACYBP, CAMSAP3, CAND1, CANT1, CAP1, CAPNS2, CAPZA2, CARM1, CASP3, CASTOR2, CASZ1, CAVIN1, CBX3,
CCAR2, CCDC117, CCDC47, CCL20, CCM2, CCNB1, CCND3, CCNF, CCT2, CCT3, CCT5, CCT6A, CD83, CDC20, CDC42EP4, CDH4, CDIP1, CDK5, CENPN, CENPO, CHI3L2, CHMP1A, CHMP6, CHRAC1, CHRNA5,
CHST12, CIAO1, CIAPIN1, CISD2, CLDN2, CLEC16A, CLN6, CLUH, CMPK1, CMTM6, CNN2, CNPPD1, CNRIP1, COLEC12, COMMD2, COPS3, CORO2B, CPNE2, CREM, CRK, CRLS1, CRNKL1, CSF2, CTDSP1, CUL3,
CUL4A, CXCL5, CXCL6, CYB5R4, CYP2U1, DAB2IP, DARS1, DBN1, DBNDD1, DBR1, DCBLD2, DCTN1, DCTPP1, DDX1, DDX20, DDX23, DDX27, DEPDC1B, DGCR2, DHX15, DHX16, DHX37, DHX9, DLGAP5, DNAAF5,
DNAI4, DNAJB1, DNAJB12, DNAJC17, DNAJC5, DNAJC7, DNAJC9, DOLPP1, DPEP3, DPYSL3, DPYSL4, DTL, DTYMK, DUSP3, DYNC1I2, DYNC1LI1, DYNLL1, E2F1, E2F3, EDN2, EED, EFTUD2, EGLN2, EHD1, EHD4,
EHMT2, EI24, EIF4E, EIF4G1, EIF5AL1, ELAVL1, EMC8, EPB41L4B, EPHB2, ERBB2, ERH, ERICH5, ERMAP, ESS2, ETF1, EXO1, EXOC7, EXOSC2, EXTL3, FAAP24, FAM120AOS, FAM187A, FAM32A, FBRSL1, FBXL19,
FBXO4, FBXO5, FIGNL1, FKBP4, FKRP, FN3KRP, FOCAD, FOXK2, FOXM1, FPGS, FURIN, FXN, FZD1, GABPB1, GALE, GALNT1, GALNT15, GASK1B, GATAD2A, GCSH, GDAP1, GDF11, GEMIN4, GFUS, GINS2,
GINS3, GLI1, GLIPR2, GLO1, GLRX3, GMEB1, GMNN, GMPS, GNA11, GNG10, GNPNAT1, GOT2, GPD1, GPR22, GPR39, GPS2, GPX3, GRWD1, GSPT1, GTF2A2, GTF2E1, GTF2I, GTF3C6, GTSE1, GYG1,
H2AZ1, H3C13, HACD3, HARS1, HAS2, HAS3, HAUS2, HAUS8, HDAC2, HIGD1A, HINT2, HMGB1, HMOX2, HNRNPA2B1, HNRNPA3, HNRNPD, HNRNPH2, HNRNPR, HOXB7, HPDL, HSD17B10, HSPA1B, HSPA4, HSPA8, HSPD1,
HSPE1, HYAL2, HYAL3, ICMT, IFT22, IKBKE, IMMT, INIP, INTS15, IP6K1, IPO4, IPPK, ISG20L2, ISM1, ISOC1, ITGB6, IVD, JADE2, JPT2, KANK2, KCNIP1, KCNIP3, KCNN4, KCTD17, KCTD2,
KEAP1, KHDRBS1, KHSRP, KIF1C, KLHL13, KNOP1, KPNA4, LANCL2, LAP3, LARS2, LDAH, LEO1, LGALSL, LIMD2, LMBR1, LMNB1, LMNB2, LPCAT3, LRRC20, LRRC59, LRRN4, LSG1, LYN, MACROH2A1, MAGEA12,
MAGEB6, MAGT1, MAL2, MALL, MANEAL, MAP3K8, MAP7D1, MAPK1, MAPK8IP1, MARCKSL1, MATR3, MCAT, MCM5, MCM7, MCMBP, MEA1, MED19, MED29, MEPCE, MESD, MFAP1, MFN2, MFSD1, MINPP1, MLH1,
MMP25, MORC4, MPDU1, MRPL15, MRPL16, MRPL20, MRPL30, MRPL35, MRPL50, MRPS17, MRPS23, MRPS9, MSH6, MSRB1, MTA2, MTFR1L, MTG2, MTHFD1, MTRR, MUL1, MYBL2, MYL11, MYOM3, MYORG, NABP2,
NACC2, NAPSA, NCAPG2, NCAPH2, NCLN, NDC1, NDUFS1, NECTIN1, NEFL, NETO2, NF2, NFE2L3, NGRN, NHEJ1, NMRAL1, NOC2L, NOL7, NPR2, NRAS, NT5DC2, NUDC, NUDT19, NUDT21, NUP62, NUP85,
NUS1, OAZ2, OPA3, ORAI2, ORMDL2, OTULINL, P2RY2, PAFAH1B1, PAICS, PANK2, PARP1, PATZ1, PBDC1, PCSK7, PDAP1, PDCD6, PDGFB, PDSS1, PEG10, PEX26, PGAM5, PHLDB1, PHRF1, PINX1, PITRM1,
PLAA, PLK1, PLRG1, PMM2, POGLUT3, POLR1A, POLR2B, POLR2K, POMGNT2, POP5, PPCDC, PPIL1, PPM1G, PPP1CA, PPP1R13B, PPP1R8, PPP2CA, PPP5C, PPP6C, PPRC1, PRADC1, PRC1, PRDM11, PREB, PRKAR1B,
PRKCA, PRPF19, PRPF3, PRPF38A, PRPF4, PRXL2B, PSMB2, PSMC1, PSMC2, PSMC3, PSMD13, PSMD2, PSMD3, PTDSS1, PTGES2, PTGES3, PWP1, PYM1, RAB11FIP3, RAB15, RAB22A, RAB42, RAB8A, RAN, RANBP1,
RANBP10, RANBP3, RAP1GDS1, RASSF2, RBM23, RBM3, RCC1, RFC5, RGS18, RGS19, RGS20, RIC8A, RIN3, RITA1, RNF121, RNF34, RNF40, RPL7L1, RPP25, RPS6KA4, RPUSD1, RRAD, RRP36, RRP7A, RSU1,
RTCB, RTL6, RUSC1, S100A3, SAAL1, SAC3D1, SAE1, SAMD1, SAMM50, SAP30BP, SAPCD2, SARNP, SAYSD1, SCAF1, SCAP, SCFD2, SDC3, SEC14L6, SELENOT, SEPHS1, SEPTIN2, SERF1B, SF1, SF3A3, SF3B3,
SH3BP1, SHCBP1, SHQ1, SIRAL1, SLBP, SLC10A3, SLC20A2, SLC22A4, SLC25A10, SLC25A13, SLC25A20, SLC25A24, SLC38A10, SLC43A2, SLC4A2, SLC5A2, SLC61A1, SLC67A2, SLC71A2, SLC9A1, SLC9A7, SLCO3A1, SMAD6, SMARCA4, SMARCAL1,
SMUG1, SNAP29, SNAP47, SND1, SNRNP25, SNRPB2, SNRPD2, SNRPD3, SNX1, SNX11, SOAT2, SOX9, SP6, SPA17, SPATS2L, SPIRE2, SPTBN2, SRFBP1, SRMS, SRP68, SRRD, SRSF1, SRSF3, SSBP3, SSR1,
STAT1, STIP1, STOML1, SUMO1, SVIP, SYNCRIP, TAB1, TACC3, TACR1, TAF11, TAGLN3, TCF25, TCF7, TCFL5, TCP1, TESC, TEX261, TFDP1, TFF1, TFIP11, THEM6, THOC7, THOP1, THRAP3, TIMCC,
TIMELESS, TIMM10B, TIMM17A, TIMM21, TIMM22, TK1, TLCD3A, TLNRD1, TMBIM4, TMEM127, TMEM18, TMEM248, TMEM62, TMEM97, TMPO, TMPRSS4, TNFAIP2, TNFAIP8, TNFRSF11B, TNFRSF12A, TNFRSF19, TNFSF10, TOR1A, TOR1AIP1, TOR1B,
TOR2A, TPM3, TPST1, TRADD, TRAPPC3, TRIM21, TRUB2, TSFM, TSPAN10, TSPAN17, TSPAN18, TUSC1, TYMS, TYRO3, U2AF1, U2AF2, UBE2A, UBE2G1, UBE2J1, UBE2L3, UBE2N, UBE2Q2, UBE2V1, UBE3C, UBL4A,
UBL7, UBTF, UCK1, UHRF1, ULBP3, UPF3A, URM1, UROS, USB1, USP14, USP22, USP39, UTP14A, UTP15, UTP18, UTP6, VARS1, VAV2, VBP1, VCP, VKORC1L1, VMA12, VOPP1, VPS18, VPS35,
VPS72, VTA1, WBP1L, WDR5, WDR81, WWOX, WWP2, XRCC3, XRCC5, XRN2, XTBD1, XXYLT1, YKT6, YME1L1, YTHDF1, YTHDF2, YWHAH, YWHAQ, ZBTB2, ZC3HC1, ZDHHC13, ZDHHC20, ZDHHC3, ZDHHC5, ZFP1,
ZNF207, ZNF22, ZNF410, ZNF823, ZWINT

Down-regulated or lower (1050):
CSGALNACT2 VAMP1 PCCA HOXB3 ARHGAP32 ZBED6 RFX8 RABGGTB TSLP RNF217 LRRC37B FAM167A IZUMO4 PSD2 TBC1D15 GOLGA8N UBALD2 KLF7 SMIM10 SYNPO2L POLG2 AKR1C3 ZC3H6 LYST ZNF558
ODAD1 NUB1 HOMER2 USP2 ALS2CL CLTCL1 SEC31B IDUA APOL4 ALPK1 PPP1R15A YJEFN3 HABP2 NAT16 PRPF39 SLC9A5 ZNF277 AKR1C1 LCORL DOC2A ALDH1L2 RGS17 PP2D1 BCL6 CLEC11A
PAQR6 GGNBP2 GOLT1B IFI16 GFPT1 GOLGA8K SUN1 SLC47A2 SLC22A5 ROBO4 PTGR1 ABCC3 CYB5A TRIB1 CUL9 ATP6V0A1 SLC13A3 CNIH3 LGALS8 CSRNP1 STAB1 CASP4 PPOX CBFA2T2 PLD3
ENO3 COL6A3 FCHSD1 DHRS1 HEATR6 CIMIP2B ANO8 CLSTN3 DGKD PRSS23 SCML1 SYNGAP1 ENPP2 PARP6 NLRP4 THBS3 UPB1 FCRL1 C4A TRPC4 RCAN1 SRGN VSIG2 ZFP36 PNPLA7
CHRFAM7A BNC1 LRP11 P2RX6 ZFYVE28 CFAP73 LONRF1 SEMA3B MAML2 TRIM9 PIGL VAMP2 GOLGA6C IQCF1 CHAD STAT2 EGF MID1IP1 FMNL1 AKR1B10 SCAI DHDDS CD55 DSCAM ACD
QPCTL ERN1 PPARA UQCC6 ZDHHC17 SMTNL1 SLC7A5 KMT5C ECRG4 SORL1 MRNIP NAALADL1 AMT AKAP8L SLC25A29 LOC102724023 PLIN1 FCGRT MYOCOS SFI1 FLNB GPT2 SLC7A2 LBX2 TRIM41
KATNB1 ZNF835 ACVR1C UNC5CL SYTL1 TUB ETV1 SUGP2 MAPK13 CABIN1 CCNL1 TRIQK DCAF8 RNASEH2A PRKCE ABCB6 EPHX1 DXO ACP6 DNM1 ZFP36L2 ETS2 STK4 COQ8A RUMY3
ASIC1 AMN1 PGGHG DGKQ GTF2IRD2B IGDCC4 LHFPL5 PABIR3 ADPRM NHLRC3 ARHGEF28 HMBOX1 L3MBTL1 PTCH1 PAQR5 EML2 TLX2 JPH2 CYP19A1 GRPEL2 METAP2 ARC CDH24 KCTD13 SPICE1
H1-0 TBC1D3L SPX GREB1 ABCA1 METTL22 GGT7 SEZ6L2 RBL2 GATAD2B HOXB9 ATP2A1 SSPN CPEB2 THAP2 AGER PPM1M GTPBP3 MBNL2 TMEM8B ASAP3 AMOTL2 LRRC36 HIF1A DDB2
C4B_2 TMTC1 SOWAHD EPAS1 WHRN TNFRSF13C ZBTB25 PDP2 BNIPL UTY OSMR DDIT3 CDK5RAP3 SULT1C4 LONP1 SLC2A13 RASA3 BRSK1 PGAP2 SLC17A9 TTBK2 BLTP3A CREBRF SEC14L1 RUMY4
SLAMF7 KLHL24 SLC15A2 PMAIP1 IFIT2 C1orf21 MYCT1 MLPH VAMP4 UBE2L6 WDR86 SLC38A6 CCDC78 ITPKA CFAP144 CSAD SRPX2 ATP8B1 ANKRD1 KRT86 ASPA MSH5 PLEKHA8 RDM1 ARL5B
PDCD4 LOX DUSP5 ACYP2 NPHP4 COL7A1 LMBR1L TMEM156 MCEE SIGLEC15 IRF6 ZNF121 LARP6 CDK19 LRIG1 ZNF880 LRATD2 MYO15B INSYN2A TCEAL4 HUNK ZNF570 EXPH5 PDE5A TEC
PLSCR2 LIMCH1 SLC5A3 CD109 GDI1 MAN2C1 EFNA5 RND3 RTL8A ARHGEF2 RSL24D1 NRXN2 PCK2 RHOBTB3 TNRC18 TNXB CD80 SIAE ATXN2 SLC34A3 HNF1A EXD3 SLC3A2 TAF9 NNAT
JUN GDPD3 PHF21A ZNF133 TNFRSF13B IFT25 COL13A1 PYROXD2 LENG8 RUMY1 YPEL1 KCNJ9 TMPRSS6 NAMPT OR10H5 DMPK WBP2NL PKD1 TMEM47 FAM229A NKAIN3 PPP1R13L MARK1 TOX4 ANKZF1
BCHE DNAJB6 CA9 PHF10 C1S TENT5C SETBP1 ZNF177 OGA EPN2 SLC25A36 CHP2 LPIN2 FLYWCH1 PLA2G4F CREBZF STK16 STX16 SETDB2 CYLD IKZF5 ST8SIA1 PLXNA3 KDM4C ZNF841
SARS1 RHBDF1 ELL2 SLC38A1 MMP12 RGS9BP KLF6 ZNF805 ATRNL1 EDEM1 C1orf54 TTC21A ZNF692 AREG ZNF550 BCAM KRT4 IZUMO1 MGST1 CLDND2 LURAP1L PRKAB2 NPRL3 ZGLP1 TBC1D12
NLRC3 IL18BP INPP5B TMEM178A ZNF83 TBC1D3I TAGLN TBC1D3B TMEM254 ASNS EIF5A2 GALR3 MISP3 ASIC4 SMPD3 IL10 SSBP2 TMEM143 MTCL1 CADM4 F3 PIDD1 NLRC5 PHKA1 KCNAB2
TESMIN AQP4 SLC43A1 MFNG ROBO3 SAXO4 ITGAX PRSS16 FAM135B CYTH2 TRIB2 HLA-F CEACAM19 C1R PAWR ISYNA1 WIPI1 MNT ATOSB INHBA LZTS1 MPV17L HINT3 EPX HLA-DMB
ARHGAP9 ACSM2B ALOX12 DDO TMEM68 TF POU6F2 NIPAL3 CCND1 CLIP4 PARVG OSBPL1A RNF44 DOK7 P4HTM GPR173 KDM4A BCL11B TOM1L2 NRXN3 TMEM71 HSD17B8 HJV AOC3 LTBP1
TAF1C SHISAL2A NPC1 LDB3 SLC30A8 TCAF2 GOLGA3 MYH13 DYRK2 NOTCH2NLB BARHL1 ETNK1 UBL4A FAM193B UNC5B LRP2 KIAA2012 H2BC15 PLAC8 ENGASE RASA4 BMAL1 WNT5A RGL3 B4GALNT2
WDR27 METTL17 CCDC180 PPP3CA CPAMD8 COG1 CITED2 CPNE7 PRSS53 CAPN8 TBC1D3D GUCA1B IFT140 PXK TFAP2A POU6F1 MXRA8 ZNF740 DUSP19 UHRF2 TSSK3 KCNB1 NR1H4 LIN54 ATP1A2
SKAP2 SPRY1 IFITM10 IL20RB ACCS KLF9 G0S2 CFI LEMD1 TMEM134 CAMTA2 PIGO KANK4 GAA DORIP1 IFI6 MYOF NOXA1 HR ZNF160 NUPR1 KDM6B RNF41 PTEN NPIPA8
VLDLR PLAGL1 GLIS1 INSYN1 NTNG2 SNTB1 SLC38A2 KLF2 TBX6 MAPK8IP3 SLC12A8 CARD14 HDAC6 LRRC27 AOC2 CDK18 ICAM5 C20orf204 GADD45A PTGS2 MAMDC4 ARL11 NAPSA CLCN6 CHMP1B
KLC4 FBLN2 RAD52 RGMA ASPDH GPATCH2L ATAD1 FBN1 CMPK2 BRIP1 SMIM14 TBC1D8 MARF1 ENPP1 SLC37A2 DIP2C LPAR2 BAIAP2L2 SLC35A3 TSPOAP1 NPIPB2 SPRY2 ZNF25 TRIM25 UBR4
DNAJC27 MGAT4A PLA2G6 ARG2 GARS1 SRGAP2 CALHM6 YARS1 CLEC1B PPP2R3B CYP4F11 ABCA2 TAF1D C10orf90 IFITM2 ANKRA2 WSB1 RPS6KA5 FUT9 ZNF699 TTLL6 NAV2 KCNK13 FBXL8 KCP
ZUP1 NFIB ABLIM3 KDM7A MAP4K5 CPZ ANK2 IYD TMEM269 AASS ARSG GATA1 FGF17 EDIL3 SV2A SMAP2 PSG2 ZXDB PLCXD1 GSDMB MAP3K7CL AIM2 SLC31A1 MARCHF6 ENO2
RNF141 KIZ LRRC75B GIGYF1 ABL2 CYP2B6 FYCO1 WWC3 LPCAT4 BNIP3L CELA3B CORO6 NBPF14 SCNN1D ZP4 XPOT PRTN3 OVGP1 MCOLN3 PLEKHH3 FHIP1B MLLT10 IFITM1 LETMD1 TAFAZZIN
EIF4A2 APBB3 TEX13B HSF2 TRIM52 PSTPIP2 FAM219B STOM ATXN2L RNF24 PCED1A DMWD ZZZ3 ATG16L2 INTS3 HPS4 CLDND1 TTLL3 SGSM3 USP6 CLEC4A CTBS ZNF333 CDH13 ADAMTS14
CASP1 ITGBL1 WDR26 SCART1 EFHC1 S100PBP ZNF585A HHIPL2 TRIB3 GOLGA8O TPBG LOC102724560 SLC12A4 MAST2 ZNF449 COL23A1 RBCK1 COL20A1 NBPF10 SESN3 LTB4R LIMS3 SERPING1 TRIM74 ZBTB44
ASPH ADM2 TTC39B JMJD7-PLA2G4B GAGE1 PTGFR SNAPC1 CEP85 OSBPL7 TLR2 TMEM94 DDX11 DENND3 KCNH1 P2RX7 TMEM45B C9orf72 GATA6 TTC24 METTL27 CAV2 RUSC2 RHBDL1 PAPPA2 HSF4
AKR1C2 LBP ADAMTS12 IGFBPL1 IL36G SLC8A1 NBR1 COX8C PTPRF ABI3BP MTUS1 PAH APOD L1CAM SERPINB9 SAPCD1 SH3TC2 ZSCAN18 PCDHB11 PHLDA1 GPR150 TERT BACH2 TMEM91 CHST1
SMIM30 BTN3A3 ERO1B ANKRD18A ITGB4 TPSAB1 MMAB NAA80 TEX52 CFH TEX29 PPAN-P2RY11 MYOZ3 XBP1 MFSD2B ZNF175 BBIP1 ACSM3 NT5DC4 PGRMC2 STPG1 EZH1 CDHR5 POC1B PATL1
ZSWIM8 ERRFI1 FHIP2A MTMR11 USP50 TFDP2 INHA APOB CARS1 SIDT2 TUBE1 CCDC197 RNF112 SPIRE1 SMIM38 PAIP2B TIAL1 ADAMTSL4 ATF4 TRO SCG5 HEY1 TMEM45A TLCD5 CALCOCO2
ZFAND1 KCNJ14 GALNT3 RBFOX2 CPE CDK1 DAB2 NPAS2 ARHGAP33 KHNYN ALDH1A2 TGFB2 DNAH17 KLF4 ETS1 HAPLN2 RNMT FBXL20 CYP27B1 ECHDC2 ADAMTS10 DYNLT2 CHST9 TEX46 AK5
RCCD1 PDGFRB GOLGA6L4 DUSP15 CST7 CAPRIN2 WHR1 PYGL NEK3 VCPKMT DUSP12 BTK ASMTL PLPP6 ITK SLC37A3 TMEM268 TSKU SLC26A11 CAMK2D GTPBP1 GNRH1 AUH EPHA5 HLA-DMA
CA3 ACTMAP ANKAR DCST2 RPS6KA2 ZBED11 SLC22A15 RUNX2 EPG5 PLCG2 USP49 HKDC1 WDR91 MTHFD2 MROH1 PAX6 CELF3 PSG6 HECA ITGA11 ETV5 DDX3Y PTPRH RSRC2 SMIM10L2B
GSTO2 ASIC3 SPAG8 SRGAP2B NCAM1 FOXH1 TBXAS1 OR11G2 EMP1 TOX2 ADSS1 C18orf32 CHTF18 MUC5B NECAB1 ZMYM6 CCDC81 MAFG NISCH SHMT2 LAMB1 KATNAL2 ITGA2B E2F7 NOAZFP
TPM2 APOE COL16A1 FNIP1 PLK3 RNF43 TRMT11 LAMA4 ASXL1 STC2 PTPRM GALNT18 SNED1 AARS1 GID4 NADSYN1 BEST4 GPCPD1 CRMP1 LCNL1 PCDH10 ULK1 ACAD11 SCPEP1 ST3GAL3
GOLGA8J DLC1 MXD1 DNHD1 N4BP2L1 ANTXR2 PCID2 ACTN2 C2CD2 NPIPA2 HLA-B FBXO25 SOCS3 NTN4 TBX19 ZNF875 LTB4R2 PNCK LMNB2 SNRNP48 ZFP36L1 SLC1A5 CCDC170 CTIF TNK2
FYN NR3C2 OR4K2 OGT ZEB2 TFAP2E CAPN12 NPIPB7 TMTC2 LMAN1 RSBN1 GAD1 KCND1 MIDN WDFY2 PROCA1 MYH7B PDK4 IQGAP3 ANGPT4 TPCN1 H2BC21 SLC25A37 IL15 ZNF419
NLRP1 RASA4B ALOX5 KLHL31 COL27A1 KCNE4 LMNTD2 KIF5C CTSK HPS3 PKP2 NRBP2 RUMY2 PDIK1L PTGDS GCHFR ABTB1 GTPBP2 ENDOU NOD2 SEMA4A NPIPA9 NR0B1 TUBG2 IL1RAP
NBPF8 FAM107B EVI2A CLIP3 TMLHE ITIH5 WNK4 NYAP2 ZNF451 FAM221A GLUL DCAF10 OPN4 SP100 KYAT1 TSC22D1 NXNL2 VCAM1 TPGS1 SNX31 RPAIN ELANE CALCOCO1 GRIN2A AZIN2

Study: GSE146982
